Organism: Homo sapiens
Source: Harmonizome dataset CMAP Signatures of Differentially Expressed Genes for Small Molecules
Set type: small molecule perturbation
Association: gene-small molecule associations by differential expression of gene following small molecule perturbation
Measurement: gene expression by microarray

Increased expression (98):
PSD4, CD79B, ICOSLG, ITPR2, ABO, DAPK3, GPR15, ACVR1B, DLK2, AHNAK, LMAN1, GLYR1, H4C1, EMC3, NR2E3, ECE1, AKAP5, CXCR4, PDE4C, THBS1, LAMP1, DIO2, SLC16A4, PXDC1, ARC,
MAPRE3, TMPRSS15, KLHL25, TP53I11, SMARCA4, TMEM63A, PVR, PRND, GSN, CTSO, UBE2I, CCDC7, TMLHE, MADCAM1, ATN1, C1QL1, ABCA7, MORN1, IL36RN, SLC15A1, KMT2A, AQP3, SEMA7A, CUZD1, ING4,
SDS, MATN1, MZF1, JAM3, ATF5, SLC3A1, TBC1D22B, FCGR2C, SLC16A3, EZR, VEGFA, RBM34, NMT2, SYT5, A4GALT, POM121, RUNX1, SP1, PRTN3, FBXL7, SLC23A2, GAS2L1, HLF, WT1-AS, MAP3K13,
ALK, SLC24A2, SRCAP, LSS, GPER1, STXBP5L, RRN3P1, XIAP, CD74, MAPK11, ESR1, PAPPA, COL8A1, PRORP, EDA, STAC, ARNT, ABCB9, MED16, TCIM, HECW1, DYNC1I1, BLTP1

Decreased expression (96):
A1CF, ACADS, AFAP1, AMH, ANKH, BAK1, BCOR, BFSP1, C1QTNF3, C22orf46P, C4BPA, CAMK1, CEP170B, CES3, CHST7, CLBA1, CLDN15, CORO2A, CTNNB1, CUL9, CWC25, DYM, DZANK1, ENOX1, EPHB6,
ERCC5, ERN2, FBXW4P1, FLT4, FUT1, GALT, GEMIN8, GPNMB, GPRASP3, H1-5, H2AC18, H4C3, IGSF1, IL17RA, IL1RAPL2, IQSEC2, LAMP3, LHX1, LIME1, LRFN3, MANBA, MBNL3, MYO1F, NFKBIL1, NRGN,
NSUN6, NXPE3, NXPH4, OTUB2, PADI3, PCDHGA8, PLEKHS1, PPP2R5B, PPP3R1, PTDSS2, PTPRS, RAB3A, RIN1, RPL10L, S100A9, SCML2, SHARPIN, SKI, SMARCD3, SPATA2L, SPON2, STARD5, SUN2, TAOK1, TBC1D2,
TBL1Y, TCHH, TCP10L3, TGFBR3, TLR2, TNFRSF13B, TOP6BL, TRAIP, TRDMT1, TRIM5, TUBA3C, TUBG2, USB1, VASH1, YARS2, ZBTB48, ZNF10, ZNF358, ZNF365, ZNF408, ZNF639

Set: spiramycin-3844
